CRCGN011_HEPG2_24H:E06
Homo sapiens, Harmonizome dataset Carcinogenome Chemical Perturbation Carcinogenicity Signatures

2-amino-3-oxo-3h-phenoxazine-1,9-dicarboxylic acid 0.62 um perturbation at 24 h in HEPG2 (Carcinogenome)

Set type: small molecule perturbation
Association: gene-small molecule perturbation associations by differential expression of gene following small molecule perturbation
Measurement: gene expression by L1000 assay

Increased expression (40):
- GPER1 (G protein-coupled estrogen receptor 1)
- NOTCH1 (notch receptor 1)
- SUV39H1 (SUV39H1 histone lysine methyltransferase)
- CIAO3 (cytosolic iron-sulfur assembly component 3)
- INPP4B (inositol polyphosphate-4-phosphatase type II B)
- LCN2 (lipocalin 2)
- HERC6 (HECT and RLD domain containing E3 ubiquitin protein ligase family member 6)
- KLHL21 (kelch like family member 21)
- CARMIL1 (capping protein regulator and myosin 1 linker 1)
- NUDT9 (nudix hydrolase 9)
- STIMATE (STIM activating enhancer)
- ABHD6 (abhydrolase domain containing 6, acylglycerol lipase)
- ST3GAL5 (ST3 beta-galactoside alpha-2,3-sialyltransferase 5)
- SKIC8 (SKI8 subunit of superkiller complex)
- PRR15L (proline rich 15 like)
- GATA3 (GATA binding protein 3)
- MEST (mesoderm specific transcript)
- MTERF3 (mitochondrial transcription termination factor 3)
- MAST2 (microtubule associated serine/threonine kinase 2)
- HSD11B1 (hydroxysteroid 11-beta dehydrogenase 1)
- SERPINB7 (serpin family B member 7)
- NUPR1 (nuclear protein 1, transcriptional regulator)
- JADE2 (jade family PHD finger 2)
- ADH5 (alcohol dehydrogenase 5 (class III), chi polypeptide)
- GRB10 (growth factor receptor bound protein 10)
- DDX42 (DEAD-box helicase 42)
- GPATCH8 (G-patch domain containing 8)
- ZNF589 (zinc finger protein 589)
- CDSN (corneodesmosin)
- FZD7 (frizzled class receptor 7)
- PTPRZ1 (protein tyrosine phosphatase receptor type Z1)
- SMIM5 (small integral membrane protein 5)
- RNASE2 (ribonuclease A family member 2)
- HPS5 (HPS5 biogenesis of lysosomal organelles complex 2 subunit 2)
- NPY1R (neuropeptide Y receptor Y1)
- BCR (BCR activator of RhoGEF and GTPase)
- CIDEB (cell death inducing DFFA like effector b)
- ITGA5 (integrin subunit alpha 5)
- FHIP2B (FHF complex subunit HOOK interacting protein 2B)
- KIFBP (kinesin family binding protein)

Decreased expression (27):
CCNB2 GNAS UGDH HSD17B11 IARS2 C2CD5 CCDC86 LDHD TARBP1 FGFR4 GDF15 LOC124907782 OXA1L MAP4K4 CD58 CHRNA5 NRIP1 ELAVL4 CD83 MOCS3 EIF5 DNTTIP2 ZNF669 KIF3A FAM171A1
STX1A ZNF529
